Organism: Homo sapiens
Source: Harmonizome dataset LINCS L1000 CMAP Signatures of Differentially Expressed Genes for Small Molecules
Set type: small molecule perturbation
Association: gene-small molecule associations by differential expression of gene following small molecule perturbation
Measurement: gene expression by L1000 assay

Increased expression (28):
- 1060P11.3
- AARS1 (alanyl-tRNA synthetase 1)
- ADIRF (adipogenesis regulatory factor)
- AMDHD2 (amidohydrolase domain containing 2)
- ARHGAP29 (Rho GTPase activating protein 29)
- BST2 (bone marrow stromal cell antigen 2)
- BTK (Bruton tyrosine kinase)
- C14orf132 (chromosome 14 open reading frame 132)
- CD55 (CD55 molecule (Cromer blood group))
- CDKN1C (cyclin dependent kinase inhibitor 1C)
- CFD (complement factor D)
- DDIT4 (DNA damage inducible transcript 4)
- DDX3Y (DEAD-box helicase 3 Y-linked)
- EFEMP1 (EGF-like fibulin extracellular matrix protein 1)
- EIF1AY (eukaryotic translation initiation factor 1A Y-linked)
- ENO2 (enolase 2)
- HBB (hemoglobin subunit beta)
- HSPA1A (heat shock protein family A (Hsp70) member 1A)
- LAGE3 (L antigen family member 3)
- MT1E (metallothionein 1E)
- NDRG1 (N-myc downstream regulated 1)
- PMAIP1 (phorbol-12-myristate-13-acetate-induced protein 1)
- PNKP (polynucleotide kinase 3'-phosphatase)
- RGS2 (regulator of G protein signaling 2)
- RPL10 (ribosomal protein L10)
- RPS4Y1 (ribosomal protein S4 Y-linked 1)
- TP53 (tumor protein p53)
- YWHAE (tyrosine 3-monooxygenase/tryptophan 5-monooxygenase activation protein epsilon)

Decreased expression (21):
- SULF1 (sulfatase 1)
- CPE (carboxypeptidase E)
- ANKRD10 (ankyrin repeat domain 10)
- PEG3 (paternally expressed 3)
- GNAS (GNAS complex locus)
- GUCY1A1 (guanylate cyclase 1 soluble subunit alpha 1)
- CADPS2 (calcium dependent secretion activator 2)
- DKK1 (dickkopf Wnt signaling pathway inhibitor 1)
- H2AC6 (H2A clustered histone 6)
- VCAN (versican)
- TKTL1 (transketolase like 1)
- THBS1 (thrombospondin 1)
- CCNB1 (cyclin B1)
- CCNF (cyclin F)
- RRS1 (regulator of ribosome synthesis 1)
- ADGRL2 (adhesion G protein-coupled receptor L2)
- POLE3 (DNA polymerase epsilon 3, accessory subunit)
- KPNA2 (karyopherin subunit alpha 2)
- AURKA (aurora kinase A)
- XIST (X inactive specific transcript)
- EMX2 (empty spiracles homeobox 2)

Gene list: BRD-K15716662_-666_A375_6.0_h_10.0_um
